Gene list: MAPK3 knockdown 96h A375
Species: Homo sapiens
Database: Enrichr library L1000 Kinase and GPCR Perturbations
Set type: genes differentially expressed after knockdown, knockout, mutation or overexpression of the named gene
Resource: https://clue.io/

Up-regulated or higher (300):
ABCC3, ACO2, ADARB2, ADPRH, ADRA1A, ANKFY1, ANKRD40, ARFGEF2, ARPC4, ARSB, ART4, ATF6B, ATG2A, AURKAIP1, B3GALT1, B3GNT1, BAIAP2, BCAP29, BMAL1, BMP1, BORCS6, BTC, BTK, CA5B, CACNG3,
CALM2, CALU, CAMK2A, CAMK2B, CASP2, CASR, CCDC134, CDADC1, CDH12, CDH18, CEBPA, CEP104, CEP41, CLDN16, CLTC, CMKLR1, CNKSR2, CNNM1, COLEC10, CPEB3, CPTP, CRYGB, CYP2U1, CYP46A1, DCAKD,
DCTD, DDX27, DEPDC5, DGCR11, DKFZP434C153, DLG2, DLGAP2, DNAJC16, DOCK5, DOP1A, DYRK1B, EHMT1, EIF5B, ELK1, ELK4, ELOB, EMC1, ENY2, FAM124B, FAM204A, FAM234B, FAM76A, FAM90A1, FBXW10B, FCGR1A,
FLVCR2, FMO6P, FZD5, FZD8, GAD2, GFM1, GFOD3P, GJB3, GNAO1, GOSR1, GPR22, GPR45, GPR75, GPX5, GTF3C2, H2BC13, H2BC15, H3C12, H4C6, H6PD, HADHB, HERC3, HES2, HNRNPH1, HR,
HRH2, HTR1E, HTR2C, HTR3B, ICMT, ID2, IDUA, IFNA2, IFNA21, INPP4A, INTS3, ITFG2, ITSN2, KALRN, KCNAB1, KCNC1, KCNV1, KDM5A, KEAP1, KIAA1654, KLHL26, KLHL29, KLHL4, KRT37, KRT9,
LCOR, LDLR, LILRB4, LIMD1, LINC00472, LMTK2, LOC284244, LOC92249, LPA, LPAL2, LRPAP1, LRRC1, LRRC41, MAGEB4, MAL, MAP3K2, MARK2, MAU2, MBD1, MCF2, MID2, MINAR1, MOBP, MRPL20, MRPS12,
MSI1, MTHFSD, MTUS2, MYLK, NAGPA, NCOA3, NDUFA2, NDUFAF5, NEK1, NF2, NFE2L1, NFYA, NIPAL3, NMT1, NOL10, NPAS3, NPTXR, NPY4R, NR5A1, NRG2, NRTN, NUP62, OPN1SW, OPRK1, OR2J2,
OR7E19P, OSBPL7, PACC1, PACS1, PAK4, PAK6, PARP11, PATZ1, PAX8, PDCD1LG2, PDE3A, PDK2, PER2, PHAF1, PHF24, PHYHIP, PIAS1, PIAS2, PINK1, PLA2R1, PLD1, PLEC, POFUT2, POLD4, POLDIP3,
POLR2L, PPARA, PPFIA2, PPIAL4A, PRRC2C, PRSS23, PSG11, PSMD9, PTPN1, PTPRJ, PVT1, PXN, RAB40A, RAD51D, RAP1GAP, RASSF4, REG1CP, RER1, RETREG2, RHOD, RHOV, RPL37, RPS13, RPS14, RRAGB,
RREB1, RXRB, SARS2, SCAMP3, SCN8A, SEMA3B, SERTAD3, SHOX, SIK2, SIPA1L3, SIRPA, SLC1A2, SLC25A30, SLC30A4, SLC39A9, SLC9A7, SMARCA2, SMIM14, SMIM2, SMPD1, SNAP25, SNIP1, SNX16, SPATA2, SPRING1,
SQSTM1, ST7L, STRN, SUPT7L, SYN3, SYNJ2, TAAR5, TAF13, TAS2R16, TAS2R4, TBC1D22B, TBX1, TCEAL4, TEX13A, TLL2, TMLHE, TMOD2, TNFRSF10D, TNKS, TNNI3K, TNP2, TPM1, TPP1, TRAM2, TRIM23,
TSC2, TSC22D3, TTYH1, UBAP2L, UBC, UBE4B, UGT2B15, VPS13B, VPS53, WBP4, WDR7, YIPF4, ZBTB1, ZER1, ZFPL1, ZFTRAF1, ZKSCAN5, ZNF235, ZNF318, ZNF480, ZNF557, ZNF571, ZNF696, ZNF75D, ZXDB

Down-regulated or lower (300):
ABI2, ACAP2, ACKR2, ACOT9, ACRV1, ADAM2, ADAM30, ADGB, ADGRG3, AKAP3, ALOX12P2, AMBN, AMELX, AMELY, ANKH, ANP32CP, ARHGEF15, ARR3, ASMT, ATAD3A, ATG10, BMP3, BMP8A, BRF1, BTG4,
C22orf31, CABP2, CACNA1S, CATSPERG, CCAR2, CCDC33, CCDC40, CCDC57, CCDC70, CCHCR1, CCIN, CCNP, CDKL5, CDX4, CEACAM3, CEP152, CFAP43, CFAP45, CHRD, CHRNA6, CINP, CLDN14, CLOCK, CNOT9, COA1,
COLQ, COTL1, CPLX2, CRACDL, CRB1, CRCP, CROCCP3, CT62, CXCR1, DAB1, DCAF15, DCC, DKFZP434A062, DMC1, DNAI2, DNM2, DOC2A, DPY19L1P1, DRD2, DRD3, DRD4, EEF1A1, EFCAB6, EIF4EBP1, ELL,
EPCIP, ERP44, EXOC6B, F10, F2RL3, FAABTP, FAM182B, FAM224A, FANCA, FARS2, FASTKD2, FHL3, FNDC8, FOXB1, FOXN2, FRAS1, GABPB1, GAGE1, GALR1, GART, GATA1, GDAP1L1, GJA5, GJA8, GJC2,
GLRA1, GNAT1, GNRH2, GOLGA2P5, GON4L, GPR31, GPR4, GRM2, GRTP1, GUCY1B2, GUCY2D, GYPE, H2AC15, H4C13, HAND2, HCN4, HCRTR1, HLCS, HNF4A, HOXA3, HSD17B10, HSPB1, HTR4, IBA57, IFT140,
IFT56, IGHG1, IKZF4, IL23A, IL9R, IMPG2, IRGC, JPH2, KCNAB3, KCNB2, KCNQ2, KCNQ4, KIAA1661, KIR3DS1, KLHL36, KMT2D, KRT84, KSR1, LINC00837, LINC01565, LOC57399, LOC730227, LOC79015, LOC81691, LPGAT1,
LRIT1, LRP2BP, LRRC36, MAML3, MAP2K5, MAST1, MGC13053, MID1, MIIP, MLL4, MTMR10, MTRF1L, MUC3A, MUC8, MYCBP, MYCNOS, NAT8B, NCAPH2, NDOR1, NECTIN1, NEUROD6, NEUROG1, NEUROG3, NHERF4, NHLH2,
NIN, NKX2-8, NOL12, NPHP1, NRF1, NTN3, NUDT7, NUP54, OPRD1, OR10C1, OR2H2, OR3A1, OR3A2, OR3A3, OR7E87P, P2RY4, PADI4, PAX3, PCBD1, PCDH11X, PCDHA10, PCDHB3, PCDHB6, PCDHGA1, PCYT1B,
PDE4C, PDS5A, PDX1, PFN1, PGAM1, PGK2, PHLDB1, PIN1P1, PITX3, PIWIL1, PLD2, PLEKHA8P1, PMS2P2, POU3F3, PPP2R5A, PPY2P, PTGER1, QTGAL, RASSF8, RBFA, RBMX, RBMY2FP, RFWD3, RFX3, RGSL1,
RIF1, RNF32, RPA2, RPL23A, RPL3, RPL32, RPL5, RPL7A, RPL9, RPLP0, RPS18, RPS3A, RPS4X, RPSA, RRP7A, RUVBL1, S100G, SAMD14, SCIN, SCNN1G, SFI1, SHOX2, SLC13A1, SLC18A3, SLC22A14,
SLC25A46, SLC4A10, SMNDC1, SPATA6L, SPICE1, SPTB, SSTR2, ST3GAL2, STUB1, SYCE1L, TAL1, TBX6, TDRKH, TEKT2, TEX28, TIAL1, TMSB4Y, TNFRSF4, TPSG1, TRPC3, TRPM3, TRPV2, TSPAN2, TSSK2, TWF2,
UCP3, URB1, USH2A, USP22, VIPR2, VSX1, VWA7, WNT3, XYLB, YME1L1, ZBTB32, ZBTB7C, ZC3H7B, ZFHX2, ZFP2, ZFR2, ZIC4, ZMYND10, ZNF355P, ZNF484, ZNF518A, ZNF586, ZNF839, ZNRF4, ZSCAN2
